Gene set: CRCGN014_HEPG2_3H:M06
Species: Homo sapiens
Database: Harmonizome dataset Carcinogenome Chemical Perturbation Carcinogenicity Signatures
Description: carbon-tetrachloride 39.4 um perturbation at 3 h in HEPG2 (Carcinogenome)
Set type: small molecule perturbation
Association: gene-small molecule perturbation associations by differential expression of gene following small molecule perturbation
Measurement: gene expression by L1000 assay

Increased expression (41):
- MLLT11 (MLLT11 transcription factor 7 cofactor)
- DYNLT3 (dynein light chain Tctex-type 3)
- STIMATE (STIM activating enhancer)
- EAPP (E2F associated phosphoprotein)
- CSK (C-terminal Src kinase)
- ABCC5 (ATP binding cassette subfamily C member 5)
- CIAO3 (cytosolic iron-sulfur assembly component 3)
- BZW2 (basic leucine zipper and W2 domains 2)
- MKNK1 (MAPK interacting serine/threonine kinase 1)
- DENND2D (DENN domain containing 2D)
- BACE2 (beta-secretase 2)
- EVL (Enah/Vasp-like)
- ADRB2 (adrenoceptor beta 2)
- INPP4B (inositol polyphosphate-4-phosphatase type II B)
- HERC6 (HECT and RLD domain containing E3 ubiquitin protein ligase family member 6)
- PFKL (phosphofructokinase, liver type)
- SLC25A46 (solute carrier family 25 member 46)
- POLG2 (DNA polymerase gamma 2, accessory subunit)
- TXNL4B (thioredoxin like 4B)
- JADE2 (jade family PHD finger 2)
- ANO1 (anoctamin 1)
- CD40 (CD40 molecule)
- KIF14 (kinesin family member 14)
- TIAM1 (TIAM Rac1 associated GEF 1)
- WDTC1 (WD and tetratricopeptide repeats 1)
- SLC75A1 (solute carrier family 75 member 1)
- CDC45 (cell division cycle 45)
- LPAR2 (lysophosphatidic acid receptor 2)
- GRB2 (growth factor receptor bound protein 2)
- TAOK1 (TAO kinase 1)
- IKBKE (inhibitor of nuclear factor kappa B kinase subunit epsilon)
- SFTPB (surfactant protein B)
- ERN2 (endoplasmic reticulum to nucleus signaling 2)
- TRAM2 (translocation associated membrane protein 2)
- HAUS2 (HAUS augmin like complex subunit 2)
- ADH1C (alcohol dehydrogenase 1C (class I), gamma polypeptide)
- HOXC4 (homeobox C4)
- CMPK1 (cytidine/uridine monophosphate kinase 1)
- ALS2CL (ALS2 C-terminal like)
- XAF1 (XIAP associated factor 1)
- VASP (vasodilator stimulated phosphoprotein)

Decreased expression (36):
- CCNB2 (cyclin B2)
- LDHD (lactate dehydrogenase D)
- IDH1 (isocitrate dehydrogenase (NADP(+)) 1)
- UGDH (UDP-glucose 6-dehydrogenase)
- ADI1 (acireductone dioxygenase 1)
- ENOPH1 (enolase-phosphatase 1)
- ZDHHC6 (zDHHC palmitoyltransferase 6)
- GNAS (GNAS complex locus)
- C2CD5 (C2 calcium dependent domain containing 5)
- AZGP1 (alpha-2-glycoprotein 1, zinc-binding)
- SLC7A5 (solute carrier family 7 member 5)
- MTA1 (metastasis associated 1)
- SLC35F2 (solute carrier family 35 member F2)
- FDFT1 (farnesyl-diphosphate farnesyltransferase 1)
- SH3YL1 (SH3 and SYLF domain containing 1)
- HERPUD1 (homocysteine inducible ER protein with ubiquitin like domain 1)
- SUPV3L1 (Suv3 like RNA helicase)
- KLHDC4 (kelch domain containing 4)
- TNNT1 (troponin T1, slow skeletal type)
- PARP8 (poly(ADP-ribose) polymerase family member 8)
- TM9SF2 (transmembrane 9 superfamily member 2)
- SERPINI1 (serpin family I member 1)
- SPAG4 (sperm associated antigen 4)
- ADAM9 (ADAM metallopeptidase domain 9)
- EPCAM (epithelial cell adhesion molecule)
- SPARCL1 (SPARC like 1)
- ERBB2 (erb-b2 receptor tyrosine kinase 2)
- OPLAH (5-oxoprolinase, ATP-hydrolysing)
- PKIG (cAMP-dependent protein kinase inhibitor gamma)
- PGAM2 (phosphoglycerate mutase 2)
- ANKS1A (ankyrin repeat and sterile alpha motif domain containing 1A)
- S1PR5 (sphingosine-1-phosphate receptor 5)
- PODXL (podocalyxin like)
- ALDH6A1 (aldehyde dehydrogenase 6 family member A1)
- HLA-DMA (major histocompatibility complex, class II, DM alpha)
- SLC14A1 (solute carrier family 14 member 1 (Kidd blood group))
